Set: CCRL2 knockdown 96h A375
Species: Homo sapiens
Database: Enrichr library L1000 Kinase and GPCR Perturbations
Set type: genes differentially expressed after knockdown, knockout, mutation or overexpression of the named gene
Resource: https://clue.io/

Up-regulated or higher (300):
GRIK3, SCT, ADGRG1, RPSA, ADAR, ATXN3, LLPH, RPL24, DTNB, TAS2R14, SARDH, XIAP, HEXB, SLC19A4P, MLLT1, PCDHGC3, HEY1, ORC3, ZNF814, DRD4, HIVEP1, S1PR5, DOT1L, PRLH, GPX5,
MBD2, EPHA5, PLXNA3, HCG4B, AFDN, MEAK7, PIH1D1, RPS6KA5, POMT1, ITSN2, TTLL5, H4C7, HSPA1A, APAF1, ATP10B, SCARF1, PRKCQ, RGS14, STK11, KLF17P1, DDX42, AHSA1, GPR88, MX1, GARNL3,
KISS1, BAIAP3, HSP90AA1, SFI1, POMC, KRTAP1-3, HCRTR1, RPL34, EXO5, NOL10, LCOR, KCNG2, CEP41, WHRN, SNAPC3, BAG6, PEX5L, PRKCG, BEGAIN, ADAM5, FSCN2, ARB2A, TCL6, SLC68A1, SOX14,
KCNQ2, IGHV5-78, SLC6A7, SEC14L4, ATP8B3, BRINP2, CACNB1, ATF5, LOC100130354, HES1, SOX1, RPL32, RPS23, DCAF1, AGTR2, LSM7, LOC647070, DENND6B, TAS2R16, ZXDB, NDUFA8, FAM169A, DPP8, FAM20B, TRPA1,
RPL39, AKAP8L, SND1-IT1, ZNF343, CCN3, FLJ13224, KCNK13, NTN3, CEP164, MRPL41, RPS6KA6, EEF1AKMT2, PCDH11Y, ZNF556, FGD1, LOC57399, PAPPA2, HES2, IL1A, HOXD9, KCNQ4, TDRD12, PCDHGA11, DNAJB2, OTOR,
STAM2, GP6, MRTFA, RPL13, MYH15, CCDC90B, MYCNOS, C5AR2, CNGA3, HNF4A, RO60, DDR1-DT, INHBA, PLA2R1, SPINT3, SURF1, FBXW4P1, LOC100170939, CCDC40, VPS35L, POU2F1, MGC12488, PRND, EXT1, FUT5,
RIMS2, GOLGA2P5, BTG3, CABP5, ZBTB32, LOC729799, SLC9A7, SPAM1, LYRM9, MAGEC3, EPCIP, WDR46, INTS1, FAM193B, PRDM5, SPATA6L, PITPNM3, KCNJ10, ST3GAL5, RAB6A, VPREB3, APC2, CLSPN, PDE1C, THPO,
RABGAP1L, GPR68, FRMPD1, FCF1, KCNH6, WRNIP1, KRT33B, PHLPP1, PLEKHH3, MGAT4C, MLNR, RNF17, USP6, GOLGA8G, SLC26A1, ZBTB7C, NRDE2, OPN1SW, MYT1L, RNFT1, KLK14, HTN1, CD79B, ZNF189, NELFE,
MYO3A, RPL36A, ZNF197, FEZF2, ADAM29, CCDC28A, DLEC1, CMA1, KRT12, HFE, MMP17, LPAR3, MAPK4, ZNF587, ACTG1, BCL2L13, XYLB, TNMD, CD22, AGRP, NOP14-AS1, IDH3G, OR2J3, OR7A10, B2M,
GPR75, PGK1, GNAT3, STOML1, CLTCL1, MAPK8, TKFC, ENTPD7, TRAF3IP2, CEP295, SLC25A23, IFNA10, PNISR, MAML3, EBLN2, HRH4, C1QL1, MMP27, IL36R, TSPYL2, MED13L, NUDT7, CEP83, KLF2, ASIP,
CRX, HUWE1, MYO6, TNFRSF4, EID1, KIF25-AS1, ESRRB, CFAP44, CACNA1S, CDH20, CDK13, SOS2, LOC100287590, PIK3R2, BTN2A2, KXD1, ITGA2, ADGRE2, IFNA16, CDH9, OR1E1, RSAD2, ZNF287, MAGIX, GOLGA6A,
TTLL3, KMT2D, PCDHA5, COL19A1, MBL1P, OTOF, FST, CXCR5, USP13, SHROOM2, MAP1LC3B, GSC2, IGF1R, ZFPL1, B3GALT1, FAM182B, IFNA21, CHRM4, EIF4A3, HOXB8, FN3KRP, KLF4, FETUB, RAP2A, ZNF205-AS1

Down-regulated or lower (300):
AAAS, ABCB8, ABCG4, ABRAXAS2, ACAT1, ACTR1B, ADAM10, ADAM17, ADGRF1, ADM, ADPGK, ALS2CL, AMIGO2, ANKZF1, ANXA10, APOL6, ARAF, ARFRP1, ARMC6, ARMCX5, ASAP3, ATAD3A, ATF2, ATOSB, ATXN2L,
AUNIP, AURKB, BBC3, BDH1, BOP1, BORCS8, BUB1, C13ORF41, C1orf174, C3, CBX8, CCDC134, CCDC28B, CCDC82, CCND3, CCNT2, CDR2L, CENPS, CGRRF1, CHMP1A, CHRNA6, CLBA1, CLEC2B, CLPP, COASY,
CORO7, CPA2, CPNE6, CPS1-IT1, CRYGC, CSPP1, CST8, CXCR3, CYP1A2, CYP2A13, DENND1A, DLEU1, DLEU2, DNA2, DNAJB12, DNAJC11, DNM1, DNM1L, DOCK6, DOLPP1, DPH2, DVL1, DYNC1LI1, EDEM1, EMID1,
EML2, EMP2, ENSA, EXD2, EXOC6B, F12, FAM66D, FANCG, FASTK, FASTKD2, FEV, FGF6, FIRRM, FKBP1B, FLJ20712, FOXJ2, FOXRED2, FUT4, FZR1, GALK1, GAS2L1, GATA3, GDF9, GFER, GLE1,
GNB5, GNG3, GOT1, GPR25, GPR45, GPRIN2, GRAP2, GTF3C2, HCFC1, HECA, HMGCS1, HMGXB3, HMHB1, HNF1A, HNF1B, HTR6, HTR7, HYDIN, ICAM1, ICMT, IFT25, IL11RA, ILRUN, JADE2, KCNA4,
KCNC2, KIF15, KIF18A, KIF1A, KIR3DX1, KMT2A, KRT2, KRT37, KRT38, KYAT1, L1CAM, LARP6, LAX1, LEPR, LMF1, LMTK2, LPCAT4, LRRC20, LRRC37BP1, LRRC41, LSM5, LY6G5C, MAP1LC3C, MAP2K4, MAP7D3,
MAPKAP1, MCMBP, MGST2, MID1IP1, MLYCD, MNMIP1, MRPS12, MSL2, MSMO1, MTHFR, MTIF2, MTNR1B, MTSS2, MYBPC3, NAA80, NAGLU, NDC1, NDUFA9, NDUFB3, NEIL3, NELFB, NIPSNAP1, NOC2L, NPAS1, NUFIP1,
NUP160, NUP205, OBI1, OPCML, OR7A17, OR7E36P, ORC6, PAFAH1B2, PAGR1, PAK4, PANX1, PAX9, PHF1, PHTF1, PIGC, PIGK, PIGQ, PKP3, PLA2G4C, PLEC, PLSCR1, POU6F1, PRB1, PRIM1, PRKACG,
PRKD2, PRORP, PROS1, PRSS2, PRUNE1, PSAT1, PSEN1, PSMD5, PTPRG, PUM3, PXDN, PYHIN1, QTRT2, R3HDM4, RAB26, RAC3, RAD51, RBPJL, RCC1L, RCE1, REEP5, RGS3, RHBG, RUSF1, SCLY,
SCN1B, SDAD1, SELENOF, SEM1, SEMA6C, SEPHS1, SERINC1, SFRP5, SIKE1, SIRPB1, SKAP2, SLC22A14, SLC25A14, SLC25A22, SLC27A5, SLC30A5, SLC35F6, SLC36A1, SLC38A1, SLC39A8, SLC4A5, SLC66A1, SMAGP, SMAP1, SMPD1,
SNRK, SNX6, SNX7, SPAG7, SPAG9, SPTLC1, SQOR, SS18L2, STAT4, STMN2, TAF6L, TARBP2, TBC1D8, TCF21, THAP11, THOC7, TINF2, TLE1, TM9SF3, TMED5, TMEM109, TMEM164, TMEM97, TMPO, TNFRSF1A,
TNFRSF21, TOMM40, TPMT, TRAF3, TRGV5, TUBA4A, TUBD1, TUBGCP4, TXLNG, TXNDC9, TYRO3, TYW2, UBIAD1, UBXN6, UNC93B1, UTP18, WDR12, WIZ, XKR8, ZBTB7A, ZFP30, ZFR2, ZMIZ2, ZNF428, ZNF510
